Organism: Homo sapiens
Source: Enrichr library RummaGEO DrugPerturbations 2025
Set type: genes differentially expressed after treatment with a drug or compound
Resource: https://rummageo.com/

Up-regulated or higher (921):
STAU2 RABGAP1 STIM2 KSR1 DENND10 TCAF2 TSPAN31 MAP2K4 MYO1E SFTPA2 LCMT2 PRRC2A BAHCC1 CDC5L XBP1 STAM ELMO2 ACO1 STX17 ZFYVE16 TAX1BP3 NCAPD2 FBXL5 DCXR OGA
FLT1 EFNB1 TMBIM6 AMZ2 ADIPOR2 NEIL3 GLYAT CBFA2T2 REEP3 PNPLA8 SPATS2 TBCK TOM1L2 TLNRD1 SMARCA5 TTC19 SESN3 COLEC11 ARL6IP6 BCL2L1 AP2A2 CCSAP AKIRIN1 TAF4 INTS7
PPP1R15A TPMT CALM2 B3GNT2 GVQW3 PLS1 ATP11B MAST2 KCNK5 MCM3AP ATP6V1B2 LRCH3 BSN NPHP4 FAM149B1 IRS2 CTR9 GALNS MAN2A1 POLGARF PGM1 MED17 RTN1 AMFR PSMD10
CBX5 LIMK2 RUNX1 MYO9A GBP5 ABCA7 LONP1 ELOVL5 VRK3 PHF20L1 ASCC1 STRADB EML4 TPI1 MRPS6 SGSM3 SCN9A BBS2 RIPK1 MED12L RHNO1 PTPN12 PPP1R10 IFFO2 LMTK2
CHST2 H1-2 SH3GL3 TESK2 PPFIBP1 MTHFD2 KDM3A FGD6 SIRT1 NEMP2 SRSF6 ECE1 NT5DC1 MTCL1 CXCL3 MFSD11 TUBGCP5 CCND3 YPEL1 USP45 TINF2 TRIM62 TMEM184B KIF13B UBA6
PTTG1IP SEMA6C AMOTL1 MTMR12 DUSP5 LAPTM4B GLS2 ITGA6 NLK FBXO21 GALNT1 AACS ZC3H6 NUTM2D FGF23 RPS6KA5 NEK9 TAFA2 PTPRA UBXN2A USP9X CARD8 ITPR1 RAB3IP VAMP1
APAF1 RBM4B H2AC19 DYNLL2 ZNF83 LAMC1 STRADA WDR47 WT1 PLAGL1 HAUS3 HACE1 HOXA9 NBR1 PDPK1 RRM2 SURF1 PIM2 ARSK AFG2A FER APOLD1 CSGALNACT2 TGFBR1 MDM2
TRAK2 H2AX KIF11 RAB5B C18orf32 ANAPC16 USP11 SORBS1 OAZ2 ENC1 FANCE HS3ST3B1 SRGAP2 ENO1 TCAF1 AGFG1 XPR1 FAM120AOS PPP3CB WNK4 BACE1 EIF1B IL6ST TP53INP1 PDE6D
KIF13A MAGT1 SNX15 ZKSCAN2 SEMA7A CELSR3 ID1 DHRS13 RYBP HBEGF RPS6KA2 POLG2 USP48 PGK1 FEV DLGAP4 KCTD13 SPICE1 HSD17B12 NATD1 SOD2 SRGAP2C SNX1 CTNNB1 RAD54B
HSP90AA1 SPECC1L FAM162A LTN1 USB1 BBS7 PEA15 MAP2K1 AMN1 FAM222A NKIRAS2 CD69 DAAM1 DUSP6 CSRNP1 NKAIN2 SLC2A11 ALDH9A1 PNPLA2 AZIN1 GOPC RAB3B GDI1 KHDRBS3 FAM76A
H3-3B PLCD3 TAOK2 RPL17-C18orf32 RBPMS H2AC6 CHTOP FGFR1 SH3BP5 SLC2A1 ENDOD1 PIP5KL1 MAP3K5 GADD45A RRAS2 TNKS SNX25 PTBP3 LRRC8B BCORL1 CCDC82 IZUMO4 SLC26A2 CCNI MAPKBP1
ZNF75A SGPP1 GTSE1 ZNF124 KIAA0513 SKP1 ACSL3 XPC ABCA5 DDIT4 MTURN ALKBH5 ATP6AP2 ASMTL CRTAC1 ZBTB37 C2CD2L H1-10 TSPOAP1 ZFP36L1 CTBS SCML2 CRY2 TMEM18 CHCHD7
CEMIP2 MBOAT2 DHFR ACTA2 MYLIP GCNT1 NDST2 C6orf120 NECAP1 ODF2 ERCC6L2 ZXDC PSIP1 H4C15 MKNK2 BRD1 TRA2B CPLANE1 MAP1LC3B DAPK1 ETS1 UBE2A RFLNB STAU1 CHST11
FAM241A ARHGAP26 BCL3 KLHL27 PI4KA BBS10 RNGTT LRP11 SLC25A21 CDR2 HOXA3 TUBB4B BLTP3B FBXO9 KIDINS220 ZBTB11 DPYD WIPI1 WWC3 TPCN1 H2BC11 EPB41L2 ASNS ZSWIM6 NPTN
LOC112694756 USP6NL OSBPL3 ELL2 DESI2 CYLD DYNLT1 DEPP1 DEPDC1B SNX19 PTGER3 AP3M2 OPTN NFKBIZ EFNB2 HEXIM1 C1orf226 SLX4 MPHOSPH9 SIRT4 PTEN HDAC6 CYTH3 DENND6A C21orf58
UNC119 SYAP1 TRIM8 SOCS1 STX12 TAPT1 BACC1 GUCY1B1 SESN2 JAK1 ACER3 FBXO3 HYCC1 MCUR1 PPM1A ARL3 HOXB3 IDS WDR45B SLF2 ARRDC4 OSTM1 F11R LTA CCDC194
APLP2 AQP3 EGR1 NFIL3 CXCL10 PRKCA GARRE1 CGGBP1 PRKCB CIC TRADD ANKMY2 TRPT1 CRTC1 CASP3 UGCG NRGN TBC1D8 TIMELESS GLUL H2BC21 USP25 CSF2RB ZRANB1 SLC44A2
PRKAR2B SIRAL1 MASTL ITGB3 NDEL1 B2M FAABTP FTH1 PAG1 MAPT UXS1 BCLAF3 CENPN FAM117A MKNK1 NOS1AP WBP2 NR6A1 ITPR2 TAL1 PPP6R3 FEZ2 ADCK5 RTN3 HELZ2
RTN4 ADD1 MKRN2 HMGN1 UNC5B NCOA1 KDM1B STAT1 TPM4 SRR MAP4K3 ZFAND3 RANBP9 CPEB4 DCAKD SRRM2 SLC35A5 IFT52 ZNF761 RNF4 BMS1 CYTH2 BSDC1 SLC4A8 ARRDC3
MORC3 KPNA2 PCYOX1 IFT88 GSE1 FOXO1 H3C7 MAPK8 ABHD17B MID1IP1 ADI1 MCRIP1 C1orf198 ORC4 NBPF14 RNF141 HLCS GFI1 LYRM9 GDF11 MAP3K3 CFLAR ERI1 FARP2 OTUD7B
PLD3 USP15 SUSD1 PYGM IRF7 PPP1R9B TENT4B CD200 TTPAL PLEKHB2 ILRUN NFATC3 GBE1 FAM161B ARL6IP1 AASDH CEP85L CDCA2 CCNDBP1 KAT2B IER2 UBTD2 MOSPD1 TXNIP CD164
HSDL2 HEMK2 TMEM38B CLSPN PRKRA PTPRE SERAC1 SERPINE2 PNRC1 BHLHE40 KLC1 RALGPS1 PPP1R13B ARMCX3 AKR7A2 SUN2 IFT80 PPFIA1 CIRBP WSB1 CEP63 MPRIP MAPK1 P4HA1 ERN1
PPM1L PLEKHG2 FTL JAK3 ADD3 HIF1A PTGES2 RAB11FIP1 CALCOCO1 SOCS2 METAP1 SECISBP2 TTC3 INPP4A MELK IQGAP1 PPP2R2A FGFR3 MYO1D USP53 KLHL24 FIG4 KTN1 HP1BP3 ATPAF1
PABIR1 NUTM2A TRIM37 SLC2A13 OSBPL11 UBE2Z ZYG11B CAPRIN2 BTG1 RAB4A SERPINI1 ZSWIM8 IQCN MAPRE1 ID2 VPS37A UBE2D4 SMOX HMGN2 NRBP1 COQ10B UBFD1 MPC1 LIFR C5
STRN3 HADHB BPHL OGDH JMJD7-PLA2G4B TMEM64 USP38 HHEX EVI5L SBK1 HSDL1 MXD1 ULK1 ACAD10 DCP2 KIF3A TAX1BP1 ANKRD37 TNFRSF10D LNPK RAPGEF2 FAM220A SH2B3 ZC3H10 MARCKSL1
IFNAR2 LZTS3 E2F7 SNX5 MYO5A ABI2 LEPROT CNOT4 ASAP1 APLF PITRM1 CLEC16A TEX2 CSRNP2 PRRC2B SKA1 PIAS3 LASP1 RFTN1 PELI1 GFPT1 GLYR1 TULP3 SLC44A1 C1orf216
ARID3B MCL1 TMEM245 YWHAE RGS2 INPP5F GPATCH11 RECK STK24 GATA2 SDCBP CFAP161 MFHAS1 STRIP2 NXF1 BRD2 PIGX H2BC5 ADAT1 C6orf89 PABPC1 ARSD DISP3 GTF2A1 RALB
ECT2 IER3 ERCC6 PDZD11 DNAJB2 CEP104 MAPK9 GANAB TXNDC16 EPHX1 PTGS2 WDR91 GBA2 JPT1 ZNG1A VPS39 ABCC10 NMT2 SLC12A4 PIGH ATP1B1 GLCE AGA RCOR2 DNM3
KDM4B NABP1 CHMP7 AAGAB GSK3B ABCD3 TAF12 EPB41L5 DACT3 FYTTD1 TK1 SYCE3 SPAG9 PAFAH1B1 DMPK CASC3 UBE3C KIAA1191 KLHL7 ETFDH TNRC6C NFYA TIGD2 JUND FAM168A
CCDC92 TBC1D24 TOB1 TBC1D20 GPRIN1 TCAIM EFR3B RRBP1 GPCPD1 RABIF GNAS ADIPOR1 GZF1 ANO6 RAB11FIP3 PRDX1 PPM1B NCAPH MYBL1 SCPEP1 ZMIZ1 MLXIP MARCHF2 RCBTB2 BRMS1L
SFPQ NCAPG WDR26 SDE2 PYGB THAP9 TRAFD1 MYH10 ARL15 TIPARP LDHA LRP12 PRKD2 EZR HIF1AN SRGAP2B KIFBP ZCCHC24 HDAC3 SPTAN1 CTNNA1 PHLDA1 STXBP6 MBD6 NEK1
PCNT KCTD21 CHMP5 STXBP1 ANLN NXN ZER1 EIF5 FOXP4 HNRNPH1 PKD1 MAP3K13 CALM1 DENND4A RNF103 EPS15L1 CITED2 BMP2K GALNT10 PBX3 PAPSS1 NGFR BTG2 MAPRE3 QTMAN
HADHA MSS51 SLC2A3 GOLM2 SPPL2A SAMD14 CDON CDKN2D TRA2A STAMBP RSPH3 CRY1 GOLGA8H H2BC4 PDZD8 STON2 CISH ATAD2 FZD4 NUSAP1 RBAK-RBAKDN TLN2 SKI BNIP3 STAT3
NLRP4 TSC22D2 ITGB1 SLC9D1 SOCS3 TSG101 BIN2 KREMEN1 WDR19 RALGAPA1 RASSF4 DOP1B CDPF1 RALGAPA2 DCUN1D3 ACSL1 GGH CCNYL1 SLC6A8 LIAT1 TMEM50A AFF1 ZNF862 MEGF9 TNIK
RBM18 EWSR1 TARS3 ABHD3 SCFD1 SUN1 VPS26C ARMC8 ZNF25 SP8 EIF4EBP2 RNF122 BAZ1A TACC1 SUGP2 TGFB1 NPC1 NHERF1 KCTD3 PIP4K2A MXRA7 GCH1 FNBP4 TOPORS CCNE2
INSIG1 ALG13 SMARCD1 PHLPP2 CEP250 FGFR1OP2 CAPN5 MIA3 GCLC HOMER2 SLC45A4 KIF4A ARFGAP3 PLK2 BNIP3L ANKZF1 PAIP2 RETREG3 CTNNAL1 CAVIN1 OTUD3 SNTB2 H2AZ2 FXR2 DMTF1
GTF3C1 ZDHHC18 RAP2B HAPSTR1 STAT4 SYNE2 GALE SNAPIN NFKBIA DCUN1D2 SYTL4 ETV6 RMC1 FBH1 HMGB2 STAT2 TXLNA TSPAN13 ARIH1 PITPNA CNNM4

Down-regulated or lower (1626):
P2RY6, CHRNB1, IL33R, RAB3IL1, PIGC, OXCT1, NLRP12, EHD2, PPFIBP2, PRR13, CLNK, B4GAT1, SLC19A1, INTS3, GJA5, MYG1, HOXA7, CORO1A, PAFAH1B3, NCAPG, CPT1A, FMNL1, RPS10-NUDT3, MPZL3, CARD11,
UBA7, COA4, APEX1, DGLUCY, TMEM231, ULBP3, OBSL1, MRPL15, AFDN, RAET1G, FOSL1, SIGLEC5, GSTM1, TGIF2, RXRA, DBNDD2, MEX3A, PIK3R5, SLC1A3, ZNF792, ALYREF, DDX56, METTL13, SMIM44, EIF5AL1,
TNFAIP2, OR2W3, BATF3, MRPS27, CLSTN3, DOK2, NSMAF, ZNF689, NAAA, B4GALNT4, ZAP70, RCSD1, CD93, RRP12, C9orf43, RHAG, SLC27A3, TCEANC2, CDH5, DAB2IP, ALKBH3, CD3E, ADA, KCNQ5, MPPED2,
SLC12A7, ZDHHC6, MEGF6, DEF6, GRAP, NIPAL2, CYSLTR1, MTHFD1, GPT2, LYZ, PIGU, NYNRIN, WNT10B, CPXM1, UNCX, WWC2, FAH, MANEAL, KANK1, TYRO3, SCD5, THTPA, C1orf162, BMP4, ST8SIA6,
TMBIM1, USP43, ARRB1, LRRN2, JCAD, FOXJ1, PIR, LPCAT1, MRAP2, TAGAP, ANO7, DERL3, CYB5D1, CCDC88B, TMEM94, SLC25A29, MGLL, ARRDC2, SRPRB, SPECC1, SMAD6, MDFI, RAB3C, PSAT1, PHGDH,
DENND2D, MON1A, SND1, VPS35L, TMEM132E, SF3A3, SMARCAL1, CACNA1D, ICOSLG, NTS, TLCD3A, CD300C, VPREB1, NQO1, ZFP64, DCLRE1A, ADGRG3, ZNF274, SLC4A4, MCPH1, PDSS2, ZNF232, GNPDA1, NRROS, PHACTR1,
CARD9, CD44, SIGLEC15, CYTIP, SLC35F2, IKZF3, AKR1B1, DNAJB5, CCDC34, TMC8, GLRX, SELENOP, SEC14L3, MAP4K1, PNPT1, COL24A1, DIPK1B, NEK3, CAMSAP2, NOL12, IQSEC2, GRIA1, CCDC9B, HEXA, WDR12,
GIMAP2, SH3D19, PPP4R1, PEF1, RHBDF2, PRORP, TIMP1, SCAMP5, DPH1, DHX35, TSEN2, APOBEC3H, MRM3, P3H3, QPRT, ARMCX4, CDH26, SIGLEC10, AKAP13, PYGL, PDLIM2, LINGO2, C2CD2, GJA1, HSPG2,
POLR1E, TIMM21, ADCY5, RGL4, SPATC1L, NPM3, B4GALNT3, EVL, ACTR3, RILPL2, UBE2L6, COL23A1, ZNF32, RIOX2, PRKAG2, LAS1L, ALKBH8, CALN1, ATP5PB, CCKBR, MRPL3, FYB1, EPHB4, ARHGAP15, GOLGA8R,
GPSM3, EMP3, CCDC22, GBA1, SH2D2A, PRKAR1B, SUPV3L1, SMIM24, MYOM1, MPPED1, WIPF1, BIK, IGFBP6, RPUSD3, FAM13A, FBXL19, PSMB5, NHSL1, IFTAP, ATP1A4, AGPAT3, SEPHS2, PCDHB14, ZNF692, CLEC9A,
WWC1, UGT2A3, C11orf21, UBE2Q2, PYCARD, NKG7, OCIAD2, NOB1, COL14A1, CD86, IGLL1, SH3BP4, SPI1, DUS2, XPNPEP2, NCR2, FRMD4A, SLC6A6, DCHS1, SLC18B1, PTRH2, ZCCHC3, ANGPT1, GNPNAT1, PADI2,
PPIF, CPOX, UBE2E1, SLC7A8, EMILIN1, ZNF467, FCSK, LETM1, MRPS15, DYTN, IRAK1, KCNH4, L3MBTL3, VDAC1, FCMR, ANXA6, RGS19, FAM53B, BTN3A2, IL18RAP, CD109, PSMA6, TWSG1, TM4SF18, PLOD3,
ITPRIPL1, MSANTD3, CNPPD1, LDLRAD4, DNAAF5, SIGLEC14, SOX12, MRPL40, PLEKHA4, TMSB15C, PDE6G, HSPBAP1, ARHGAP9, MMRN2, RGS18, CMBL, GIMAP6, SLC16A9, EPHB6, EFNA4, HSP90B1, EIF2D, ECM1, ARHGAP27, MX2,
KCTD12, FAM78A, PARL, LRFN1, PTGDR2, CD84, LRATD2, ARHGAP31, RPIA, JADE2, AVPR1B, CRMP1, ADORA2B, SRGN, IFIH1, CDK2AP1, SFXN4, SYNGAP1, UAP1L1, TXNDC5, MTHFD1L, TACO1, BIN1, PARP8, S100A11,
NABP2, GYPC, LGALS9C, TRIM22, PA2G4, AJUBA, VWF, C4orf50, MYO18A, COQ3, MS4A7, ARPC2, PPIL1, TMEM255B, VIPR1, POLE3, SNTB1, PRICKLE1, STX10, SSRP1, PLCD1, ITGA2B, FOLR2, PKMYT1, ZNF185,
NDUFS2, SH3BP2, CNDP2, ASIC1, CASP1, RIPOR2, MAIP1, ABHD17C, NEK6, MRRF, FSCN1, NSMCE1, SH2D3A, ATP5MC1, BRSK1, PRSS57, ADGRG5, BANK1, DDC, TLR3, ICOS, DRAM1, FGFBP3, KCNC4, RARG,
RASGRF1, MCM7, LRFN4, TOMM40L, GDNF, ITGB7, TRPV2, MIURF, CEACAM21, KCNJ16, MRPL37, FBXL22, RNF145, WDR4, PPM1M, DGKG, FAM124B, AMPD3, HLF, VPS33A, GRWD1, IL4I1, SLC7A5, ABCB1, FERMT3,
NCR3, GAPT, MAPKAPK3, BEST3, SCO1, IFT140, PICK1, ZBTB46, PRMT6, ZNF747, UBXN8, ITGAL, FOXL1, P2RX5, STYK1, SERPINH1, DOCK10, ATP10A, SLC35G1, CCDC86, RNF214, RAB27A, SH3PXD2A, CAVIN2, ADAM28,
TIMM10, CLEC7A, BATF, HAPLN3, LRRC43, ALG8, TMEM97, DHRS3, TMEM150B, ZNF618, ENTREP3, SHISAL1, STK36, CSF2RA, GPATCH4, ENG, NIPSNAP1, SLC29A2, LRRC27, ID3, CARMIL2, TIPE1, SEMA6B, JADE1, METTL21A,
LTBP1, ACSM3, DPH2, RIN3, B3GNT3, SLC61A1, TSPAN32, EVI2B, MRPS35, MTA2, ARFGAP2, SPATA31C1, KCNH2, SCMH1, DGAT2, GPA33, CACNB3, SRXN1, SLC38A1, IL6R, TMEM218, SLC35C1, CMTM7, MMACHC, CLEC12B,
LOX, UNC13D, DSCC1, KCNA6, SHLD1, KALRN, SERPING1, BOC, PROCR, SLAMF8, IPO8, CYP26B1, NCF2, FAM171A1, LGALS9, IPO4, GIPC3, ZNF165, TNFSF14, OAS1, MYD88, IL2RG, CPA4, ANXA1, BSPRY,
FCER1G, ZBTB7C, MRPL9, HOMER2, RASAL3, SPRYD4, COL5A1, LILRA1, NFATC1, TBC1D10C, SLCO1B1, PDIA6, ZBTB12, MACC1, PTCHD4, VSIG10, LPXN, PRSS21, CHST10, S100Z, BTN3A1, RASL10B, METTL17, CALCRL, CCND1,
LINGO3, STAMBPL1, TNNT1, COL2A1, YARS1, ARNT2, CD96, CD244, PPRC1, COLGALT1, POU2F2, CXCL8, EGF, SEC14L6, RASSF2, GPR85, SMAD7, SNTA1, KLRG1, FBXO41, NPRL3, GP6, NFIB, FCGRT, ZBTB4,
PLXDC2, SLCO1B3, GIMAP7, DNM1, PKN1, ST6GALNAC6, FDPS, PDK2, VNN2, CBLN2, TM4SF1, WDFY4, PLP2, RTN4IP1, HSBP1, KCTD11, APOL3, NXPE3, UFSP2, TRARG1, DPP7, LRP5, RUNX3, DNMT3A, ARHGAP25,
KAT2A, CAPN2, AHNAK, DHCR24, RCHY1, RPS6KA4, ARHGEF6, METAP2, HNRNPH3, RAPGEF3, RAB29, RBBP4, SMIM29, TGIF1, KCNK6, ZMYND8, TMEM204, ARL11, ANKRD13B, SPATC1, CFH, CES3, ASB2, UMPS, GOLGA8Q,
MRPS5, ASB9, CACNA1C, PLXNA2, ENPP2, SLC18A1, PPT1, DAPK2, SAMD10, NKAIN4, PLB1, WNT8A, BIVM, CXXC1, CUTC, PLAU, GPR141, PTGS1, VAMP8, LMO2, IKZF1, MLLT6, OPRL1, MRPL32, LIMS2,
MAPK3, LSP1, LLGL1, YARS2, AIFM1, MYO5C, CLPP, MRPL16, RHOF, CALML4, AKR1C3, CD34, EDARADD, GTF3C6, PIGB, EPHB3, LGALS3BP, PRX, ZNF114, LOC102724560, CHST13, SCN2A, PES1, ATP8A2, SYK,
ADORA2A, SLC38A5, ALG3, HLA-DRB3, SLC52A3, STC2, TOMM6, CCDC125, WDR46, KAT5, HLA-DMA, LILRB2, SPTA1, ALPG, KCNE3, GPAT3, IL21R, CCDC106, FRMD1, STOML2, FGD3, LMAN2L, MYBBP1A, HCK, TSKU,
HOOK3, ACAP1, PTPN6, KANK4, TMEM217, TMEM138, FCHSD2, MAPK12, CD53, MCTP1, POLR1H, TSPEAR, CYTL1, COIL, B4GALT2, PALD1, ARHGAP23, FFAR2, SLC2A5, LPIN3, CHD3, CD33, WAS, HPS4, QRSL1,
LMO7, MFNG, KCNJ4, ATIC, PIWIL3, B3GNT5, SLCO4A1, NDRG2, TREML2, ITGAX, CST3, TMED3, SLC16A13, SLC7A11, WDR6, ABI3, EPOP, PLEKHA6, CALR, PLD4, TSR1, TMIGD2, SLC17A9, E2F2, FOXM1,
P4HTM, MUC1, CWC27, MMP2, NSDHL, FGF11, FUCA2, CTTNBP2, LAX1, TRIM6-TRIM34, GTF3A, MYO1G, KCTD15, ZC3H7B, ARHGAP22, ANGPTL6, RASGRP4, CD22, SLC22A11, STX4, TYW3, PLXNA4, KCNJ2, KIRREL2, SSBP3,
CSF1R, PYHIN1, PWWP2B, SLFN14, NT5DC2, VNN1, PLEKHG4, ZFP36L2, PPDPFL, ITGA4, PNKD, NME1, PTGIR, CLEC12A, EPHA1, SORCS2, SLC39A8, UTP25, FBXO4, MYO3B, TOR3A, PARP16, MYH13, CD300A, STARD13,
TMEM106A, SH2D1A, HLA-DRA, FUNDC1, TOE1, GLT8D1, SVOPL, TMEM268, CERCAM, PTDSS1, CD79A, TFR2, PRDX5, INPP5D, PITPNC1, S1PR4, P3H4, DNTTIP1, TMEM154, ZNF366, CD58, HPDL, BMP1, EIF4EBP3, RCAN1,
UBXN11, ITPRIPL2, CDCP1, DTD1, RCC1L, TESC, EIF4B, AFF3, LSAMP, PCK2, CC2D1A, ILF2, SH3TC2, SLC39A10, MTSS2, TASL, BTN3A3, GPR17, SP100, SLC25A43, KCP, PLVAP, F2RL1, PRAG1, TANGO6,
KLF11, SMYD5, GPR162, NFAM1, SLAMF6, BCCIP, BDH2, ITPKB, NUDC, UFC1, AGPAT4, PECAM1, SEZ6, CTSH, RPL7L1, CA2, CUTA, CXADR, TRIM10, LRRC8D, ATF6B, CD74, EBI3, SLC43A3, GPR132,
MCEMP1, FAR2, GOT2, CXCR2, MYO1F, RTN4R, GMIP, PTPRC, FCHO1, PFAS, NME6, GIMAP8, GHDC, POLE2, PTPN7, DHRS9, VARS1, NLRC3, CCT5, FARSA, EMP1, ICA1, PARVG, TSPO, ABR,
CFP, WIZ, ALDH1B1, TJP2, SUSD3, MMS19, UPP1, CCT3, PTPRM, MTA3, ZNF343, BLMH, TTBK1, ZNF219, TTC27, SASH3, TENT5A, AKNA, C16orf54, ARMH1, TGFBRAP1, APBA2, SORBS3, TSPAN33, ANXA3,
LIF, TMEM156, SIGLEC6, GZMA, PRMT3, CD1E, C3orf80, HPGD, PHF5A, GASK1B, P2RY8, BCL2A1, DENND1C, NR1D1, LTBP3, S100P, WDR74, KCNQ1, TRIM16, PTK2B, AIF1, C20orf96, PARP10, RELL2, POLR1G,
POLE, ACP3, IVNS1ABP, TFEB, GOLGA8N, APOBEC3C, SLC38A7, UTS2, FHL2, PDGFRB, TFEC, TRIM14, USP44, IFI16, IL9R, DMAP1, SLC29A1, DIPK1C, PLAC8, FAIM, ADH1C, RAET1E, TGFBI, SLA2, NAT10,
AP5B1, RASGRP3, CIITA, ARHGDIB, EXD2, ASB13, STAT6, AKR1A1, SNX20, EFCAB8, RSAD2, EBNA1BP2, SMPDL3B, STEAP3, ABCA2, GLMP, SELL, SMIM11, KIAA1217, GNG4, LAIR1, APOBEC3B, KRABD3, MARS1, ZC4H2,
TTC9, FES, ZKSCAN4, ACSL5, MLLT11, ALKBH2, CCNH, SEMA4D, CNN2, CABLES1, USP25, IL27RA, UNC93B1, MYCN, SLC27A2, HSPA1A, EVI2A, M1AP, SNRPE, TACR1, AP4B1, GGT5, HLA-DRB5, PYCR1, ZNF764,
ICA1L, GMFG, MED24, SLC43A1, GFI1B, RTKN, NLE1, TRAF3IP3, PLD6, PLXNC1, POLR3D, SEPSECS, COA3, TFF3, RHEX, PEX26, EGR3, NLRX1, RAB7B, ZNF783, NCS1, GALNT18, CYB561, SNX33, TNFSF13,
WASHC2C, TBKBP1, AHRR, SLC39A14, COA7, HLA-DPA1, LY6G5C, UBE2F, PLCB2, DCPS, CTSG, SEPTIN9, MRTO4, CWF19L1, TRAF3IP2, TMEM168, AKAP12, CCRL2, CREB3L3, VWA1, TNFRSF25, ELMOD3, LARS2, SNCG, SHROOM4,
IFITM2, DNAJC17, TNS3, TFAP4, ERCC5, LOXL3, ITGAM, ATL1, AARSD1, CAMKK1, CARD16, TUBA4A, SRRM5, TSC22D3, TIMP3, LRRC70, PTPRA, RASSF3, B3GNT8, ACVRL1, CD300LF, AEBP1, CACNA2D4, LTBR, OAF,
MAGOHB, UNC5CL, MYEOV, PHF11, AMPD2, ARID5B, RAP1GAP2, IL1B, ADCY8, CST7, CLU, MRM1, MYB, CD24, FGD5, HBD, FOXA2, KNSTRN, DKC1, CREB3L4, PORCN, CSPG4, PCCA, RCC1, LZTS2,
PCYT1B, DRC9, SENP3, BNC2, GBGT1, PAK1IP1, ELOVL6, NMUR1, CPPED1, ACSS1, PLEK, ERAP2, GPR174, CMTM3, IL7R, RHOG, HMGCS1, IL17RE, DIO2, BMF, KAZALD1, CNOT9, MTMR2, IFRD2, IGF2BP3,
DHCR7, ECI2, ORAI2, S100A4, CCDC28B, METTL16, TMEM144, LIN28B, KIFC3, HLA-DRB1, ARHGEF3, IFITM3, MATK, GPANK1, NLRP2, PEMT, PRAM1, ACE, DNPH1, SORD, FDFT1, CD79B, SLC35A4, ADCY7, NDST1,
SH3TC1, C1S, DBN1, ACY1, PRR33, KRT86, LAMC3, GALM, GNA14, ITGB5, DGKA, TNS1, BAIAP2L1, SYPL1, EPB41L3, TMEM62, OCA2, NOL6, SLC5A9, GREB1, TMEM101, DNAAF3, AFAP1L2, PLEC, ULK4,
OXA1L, EDIL3, TBL1XR1, DUOX1, FAM216A, BCL9L, EI24, APOL1, SCARF1, IRAG1, CDH4, RNASEH2B, BFSP1, CORIN, MKS1, TNFRSF14, ETV4, TLR1, HAX1, APBB1IP, ICAM3, PLCL2, ECH1, RETN, PTPN22,
DDX54, PDE7B, DEPTOR, DAXX, DOK1, RAB11FIP4, UBTF, TMEM233, TXNDC15, BTN1A1, USP3, DNASE2, SPATA31C2, NINJ2, ECPAS, KCNH8, HVCN1, GMPR2, TNFRSF1B, CFAP36, VAV2, NOP16, ROBO4, DCTPP1, RYR2,
PDE4B, EEF1E1, NIP7, MEAK7, GOLGA8M, VPS52, CAPN11, UROD, ZBTB2, BPIFB4, TMEM109, GJD3, DFFB, ERG, STAP1, ABHD6, CD6, WDSUB1, NAGPA, MRPL45, ZBTB47, CARM1, HSPA5, AOAH, BIRC7,
NTN1, NCOA3, PLCB4, RBM19, PARP15, USP2, KLHL13, SEPTIN5, WNT9B, BACE2, CD55, IL17RA, SRC, PTPRF, SCFD2, TMEM273, SNRNP40, CHD6, PPFIA3, SRSF8, SPNS3, MDFIC, DNAJC11, TRIB1, WDR45,
ADGRE2, PRDM8, MRC1, PSMB8, APOBR, HPGDS, ZNF827, HTRA3, GNGT2, SNAPC5, QTRT2, PIK3IP1, ZBTB7B, LARS1, RNF125, PHF19, IRAG2, ZNF395, PCDH12, ASPHD2, ADAMTS4, AP1S1, NICN1, NDRG3, BTK,
TSNARE1, MRPS16, TCN1, MICALL1, ARHGAP30, SIRPA, CSPG5, CFAP210, MRPL11, BDH1, TBXAS1, KIF25, ACAA2, HDAC9, CCL2, TXNRD2, EIF3C, TYROBP, DYNLT5, FZD2, PRELID3A, PTPRU, GPN1, EXOSC2, IL36R,
HYAL3, PDIA3, CES5A, SLC39A7, ERAP1, TNFSF8, OLFM4, NTNG2, UBE2C, SLITRK5, GATB, RIPOR1, INPPL1, SERGEF, RSPH10B, SACK1G, CFAP20DC, QTRT1, QTGAL, KRT9, SLCO3A1, ATP9A, RUSC2, SMYD3, PDE9A,
MTO1, PCGF1, UBASH3B, MYO15B, MAP7, POLR1B, SMTNL2, COL9A2, EEF1AKMT3, CCND2, PITPNM2, ADARB1, CPNE5, NOP2, NPRL2, NTHL1, VIM, ACOT11, USP18, NCOA7, NEDD9, DCAF4, MLKL, SCARB1, SEZ6L2,
SLC6A9, MBOAT1, CHCHD4, PLXND1, LPAR5, MYADM, VAV1, DCTD, RNF212, PIK3R6, CD300LB, APOC2, PYGO1, ASPNAT, EIPR1, ALKBH4, PEX5, ZNF605, ZNF541, DENND1B, LRRC41, PTP4A3, SERF1A, PSMD7, COMMD9,
GCNT2, ATP8B4, GPRC5C, NNT, MTX1, TMX2, PHB2, ADSS2, TET1, CCL1, HSPA9, RGS14, ANK1, IQSEC3, RPTOR, COL18A1, TRIP6, ACOX2, CLEC2D, CLIC1, P2RX1, COG7, CFAP73, MRPS18B, COMT,
RPUSD4, EPHB2, IFITM1, CMPK2, THBS1, STAB1, RABEPK, AK2, SOAT2, MFSD1, ZNF432, FASTKD2, MMP15, IRF5, UBL4A, LDB2, PTAFR, NDUFS5, PRKCH, CD38, SERF1B, CD52, C8orf33, TCOF1, ATL3,
PPAN-P2RY11, NANOS3, HOXB8, PHF14, SOAT1, CNBP, CERS4, TNFRSF8, RASGRP2, ANXA9, KRT79, ADRA1D, LMTK3, MARVELD1, DUSP7, METAP1D, LRRC4, NRXN2, MLC1, S1PR2, TSPAN4, TRPM2, SEMA3G, EIF2S3, FAM167A,
TRANK1, KYNU, C3AR1, CTSS, SLC27A5, ZNF768, ABCB5, HSPE1, SELPLG, SEPTIN8, FJX1, HDHD5, TESMIN, TOR1A, KCNJ15, NHSL3, CYTH4, CA8, SEMA4A, ANGPT2, LRRC3, SAMM50, MPO, MYH8, RPS6KL1,
KCNN4, RGS3, ADGRL1, NREP, ANPEP, TIMCC, KCNK17, ZG16B, MGST2, PNPO, FTSJ1, LGALS12, LIMK1, EMG1, RPP25, ZC3H12D, GAR1, PCDH9, PRMT5, TLR6, NES, TCEA3, RAVER2, MRC2, NTSR1,
FKBP4, ENTREP2, LCK, CD37, TRIB3, SNUPN, HPSE2, HDDC3, TIMP2, MARCHF4, FMOD, TM9SF1, KARS1, GAD1, TSPAN7, CCR5, GIMAP1, NDST3, HDAC7, DYRK4, CLN3, PLCH1, TRUB2, RASSF1, TMEM229B,
ZNF584, CKB, RAD51D, ANKRD22, ROBO3, CHCHD6, ADGRG1, DUSP2, NR4A1, HTR1F, AFG1L, PSTPIP1, DHRS7, SIGMAR1, PRSS23, DPAGT1, FANCD2, STK32B, JDP2, PLXNB1, JAG1, CNPY2, L3MBTL2, ABCC4, ZNF710,
GP1BA, CCR1, LRSAM1, NME8, CLCN4, MRPS7, DEAF1, TWNK, NOG, ATP13A4, CSF1, GAS7, ZBTB8A, C19orf44, MZB1, NTPCR, IGSF10, CIPC, PATZ1, ZNF155, CHST12, KCNAB2, UBASH3A, ZNF583, SLC5A6,
CARD6

Gene list: GSE152441,GSE152442 7 V 4 FOLIC ACID HUMAN
Study: GSE152441, GSE152442
